Organism: Homo sapiens
Source: Enrichr library LINCS L1000 Chem Pert
Set type: genes differentially expressed after treatment with a drug or compound
Resource: https://clue.io/

Up-regulated or higher (21):
AKR7A3, ATF4, CA12, CALU, DTX2, DUSP7, EPS8, ETHE1, EYA2, HDGFL3, IFNW1, KATNA1, KCNF1, LEPR, MOCS2, NPBWR2, OSBPL7, PMP22, RARB, TAFAZZIN, TRIM13

Down-regulated or lower (27):
AHNAK, ALOX5AP, ANKRD12, ASAP3, ATP2B1, BBS4, BCKDK, C2CD2L, CACNB2, CAPRIN1, CD81, CFAP68, CORT, CUL4B, DCHS2, GAS2, H4C3, HLF, HLTF, HSD17B12, MVB12B, NOP14-AS1, SYNRG, TAF1A, ZNF821,
ZNF83, ZNF91

Set: CPC006 HCC515 6H-gw 843682x-10.0
